Organism: Homo sapiens
Source: Enrichr library LINCS L1000 Chem Pert
Set type: genes differentially expressed after treatment with a drug or compound
Resource: https://clue.io/

Up-regulated or higher (111):
- ABCA5 (ATP binding cassette subfamily A member 5)
- ACRV1 (acrosomal vesicle protein 1)
- ACVR2B (activin A receptor type 2B)
- ADAMTS7 (ADAM metallopeptidase with thrombospondin type 1 motif 7)
- ADD3 (adducin 3)
- ADH5 (alcohol dehydrogenase 5 (class III), chi polypeptide)
- AK2 (adenylate kinase 2)
- AKAP9 (A-kinase anchoring protein 9)
- AMZ2 (archaelysin family metallopeptidase 2)
- ANGPTL2 (angiopoietin like 2)
- ANKRD10 (ankyrin repeat domain 10)
- AP1S1 (adaptor related protein complex 1 subunit sigma 1)
- AP1S2 (adaptor related protein complex 1 subunit sigma 2)
- AP2S1 (adaptor related protein complex 2 subunit sigma 1)
- APOE (apolipoprotein E)
- ARSL (arylsulfatase L)
- ASCC1 (activating signal cointegrator 1 complex subunit 1)
- ATG12 (autophagy related 12)
- ATP2A3 (ATPase sarcoplasmic/endoplasmic reticulum Ca2+ transporting 3)
- AURKA (aurora kinase A)
- BAG4 (BAG cochaperone 4)
- BBX (BBX high mobility group box domain containing)
- BHLHE40 (basic helix-loop-helix family member e40)
- BTBD3 (BTB domain containing 3)
- C11orf71 (chromosome 11 open reading frame 71)
- C5 (complement C5)
- C6orf62 (chromosome 6 open reading frame 62)
- CALM3 (calmodulin 3)
- CBLL1 (Cbl proto-oncogene like 1)
- CCDC59 (coiled-coil domain containing 59)
- CCDC81 (coiled-coil domain containing 81)
- CCL25 (C-C motif chemokine ligand 25)
- CCR6 (C-C motif chemokine receptor 6)
- CDK13 (cyclin dependent kinase 13)
- CLDN14 (claudin 14)
- CLEC16A (C-type lectin domain containing 16A)
- CLEC4A (C-type lectin domain family 4 member A)
- CMAS (cytidine monophosphate N-acetylneuraminic acid synthetase)
- CNTN1 (contactin 1)
- COL1A1 (collagen type I alpha 1 chain)
- COPZ2 (coat protein complex I subunit zeta 2)
- COX16 (cytochrome c oxidase assembly factor COX16)
- CRCP (CGRP receptor component)
- CRY2 (cryptochrome circadian regulator 2)
- CTBP1 (C-terminal binding protein 1)
- CTF1 (cardiotrophin 1)
- DERA (deoxyribose-phosphate aldolase)
- DICER1 (dicer 1, ribonuclease III)
- DNAJC4 (DnaJ heat shock protein family (Hsp40) member C4)
- DPT (dermatopontin)
- DSG2 (desmoglein 2)
- DTNB (dystrobrevin beta)
- DUSP7 (dual specificity phosphatase 7)
- ECHDC1 (ethylmalonyl-CoA decarboxylase 1)
- ELAC2 (elaC ribonuclease Z 2)
- EPOR (erythropoietin receptor)
- FBXL12 (F-box and leucine rich repeat protein 12)
- FOXO1 (forkhead box O1)
- GABRA3 (gamma-aminobutyric acid type A receptor subunit alpha3)
- GAR1 (GAR1 ribonucleoprotein)
- GATA3 (GATA binding protein 3)
- GFRA2 (GDNF family receptor alpha 2)
- GPER1 (G protein-coupled estrogen receptor 1)
- GYS1 (glycogen synthase 1)
- H3C11 (H3 clustered histone 11)
- HADHA (hydroxyacyl-CoA dehydrogenase trifunctional multienzyme complex subunit alpha)
- HCG4B (HLA complex group 4B)
- HEMK1 (HemK methyltransferase 1, mitochondrial release factors N(5)-glutamine)
- HLF (HLF transcription factor, PAR bZIP family member)
- HNF4G (hepatocyte nuclear factor 4 gamma)
- HSP90B1 (heat shock protein 90 beta family member 1)
- HSPH1 (heat shock protein family H (Hsp110) member 1)
- IGFBP1 (insulin like growth factor binding protein 1)
- IGHM (immunoglobulin heavy constant mu)
- ISOC1 (isochorismatase domain containing 1)
- ITGB3 (integrin subunit beta 3)
- ITPR3 (inositol 1,4,5-trisphosphate receptor type 3)
- KANSL2 (KAT8 regulatory NSL complex subunit 2)
- KCNK1 (potassium two pore domain channel subfamily K member 1)
- KHSRP (KH-type splicing regulatory protein)
- KIF5C (kinesin family member 5C)
- MAGEB2 (MAGE family member B2)
- MELK (maternal embryonic leucine zipper kinase)
- MNAT1 (MNAT1 component of CDK activating kinase)
- MRPS2 (mitochondrial ribosomal protein S2)
- NCK2 (NCK adaptor protein 2)
- NPFFR1 (neuropeptide FF receptor 1)
- NR3C1 (nuclear receptor subfamily 3 group C member 1)
- OGFOD2 (2-oxoglutarate and iron dependent oxygenase domain containing 2)
- PHGDH (phosphoglycerate dehydrogenase)
- PLEKHJ1 (pleckstrin homology domain containing J1)
- PRCP (prolylcarboxypeptidase)
- PTK2B (protein tyrosine kinase 2 beta)
- RAB3GAP1 (RAB3 GTPase activating protein catalytic subunit 1)
- RBM48 (RNA binding motif protein 48)
- RNF24 (ring finger protein 24)
- RNH1 (ribonuclease/angiogenin inhibitor 1)
- SASH3 (SAM and SH3 domain containing 3)
- SCRN1 (secernin 1)
- SLC27A3 (solute carrier family 27 member 3)
- SLC52A1 (solute carrier family 52 member 1)
- SMC1A (structural maintenance of chromosomes 1A)
- SQOR (sulfide quinone oxidoreductase)
- TIPARP (TCDD inducible poly(ADP-ribose) polymerase)
- TMEM97 (transmembrane protein 97)
- TRAPPC11 (trafficking protein particle complex subunit 11)
- TRIM13 (tripartite motif containing 13)
- UBE2C (ubiquitin conjugating enzyme E2 C)
- XPNPEP1 (X-prolyl aminopeptidase 1)
- ZNF586 (zinc finger protein 586)
- ZNF862 (zinc finger protein 862)

Down-regulated or lower (63):
OGFRL1, FZD7, NPAS2, POU4F2, ALDH18A1, IRAK4, PTPN21, CTRB2, LYRM1, ZNHIT2, FAM234B, BLMH, COL6A1, IFNAR2, ITGA2, WHRN, WWC2, CNDP2, CAD, INTS9, DPM3, ID4, IGFALS, TXNL4B, APBB2,
EGFR, EHHADH, LMX1B, DPF2, DNAH3, AXIN1, CEACAM1, PPIA, FTSJ1, SLF2, NPR1, BICD2, HTR5A, MPP3, IL1R1, GNAS, NAV2, P2RY13, ATF2, CSGALNACT2, FBXO11, ISL1, PCLAF, EPHA4, HLA-DRA,
ID3, CCL22, MOCS2, BCL6, SMYD3, DRD2, LAPTM4A, TAPBPL, ZNF783, MOG, USP6NL, PDE4DIP, EIF2B4

Gene set: CPC011 HA1E 6H-diphenylcyclopropenone-10.0
